Set: LJP005 HEPG2 24H-TGX-221-0.37
Species: Homo sapiens
Database: Enrichr library LINCS L1000 Chem Pert
Set type: genes differentially expressed after treatment with a drug or compound
Resource: https://clue.io/

Up-regulated or higher (84):
ABAT, ABCC6, ABHD4, ACAA1, AKR1C1, AKR1C2, AMDHD2, APOC1, APOC3, ARMCX2, BEX4, BLVRB, C5, CAT, CBS, CDC42EP4, CEBPA, CFB, CHI3L1, CLIC3, COBL, CX3CR1, DBI, DDX3Y, DEFB1,
EIF1AY, EPHX1, ERBB2, FADS1, FGA, FGG, FOXO4, FTH1, GABRP, GDPD5, GLUL, GM2A, GPM6B, GPRC5B, HMGCS1, HMGCS2, HMOX1, HP, ID2, ITM2A, KCNJ16, KDM5D, KNG1, KYNU, LBH,
LEFTY1, MAF, MB, MEIS1, MSMO1, NMRK1, NR1H2, NREP, NUPR1, PAH, PDCD4, PDLIM1, PDZK1, PECR, PIK3R1, PRKAR2B, PTN, PYCARD, QPRT, RIDA, SC5D, SERPINA1, SESN1, SOX11, ST6GAL1,
STXBP2, SULT1A1, SYNE2, TF, TMT1A, TNFSF10, TSKU, TSPYL5, YPEL5

Down-regulated or lower (73):
ADAM9, ADM, AKAP12, AREG, ASPH, BMP4, CCN1, CCN2, CD55, COL1A1, COL3A1, CXCL13, CXCL14, CXCL9, DCN, DDX21, DKK1, DLC1, DUSP6, EDEM1, EIF1AX, EMP1, ENO1, ENO2, EPHA2,
EPS8, F2RL1, FAM3C, FGFR1, FILIP1L, FRY, GBE1, GCNT3, GLRX, GNG11, HK2, HOPX, ICAM1, IER3, INPP1, ITGA6, ITGB5, ITIH5, LAMB1, LTB, LUM, LYZ, MAFF, MCAM, MT1E,
NME1, NPM3, PHLDA1, PHLDA2, PLA2G2A, PLOD2, POU2AF1, PRNP, RGS5, RND3, SERPINE1, SLC16A3, SLC7A1, SLCO4A1, SOX4, SPARCL1, SPTBN1, SULF1, TFF1, THBS1, THBS2, XIST, ZEB1
